CDK1.CDK2.CDK5.MAPK1 CPC016 A549 24H:BRD-K82731415-001-05-4:10
Homo sapiens, KEA3, L1000FWD kinase drug targets library

Content: genes that change under drugs that target the kinase (L1000)

Genes (449):
P3H2, CCND2, CSF2RB, MAPKAPK3, COX7A1, SPINT2, PRPF4, ITFG1, FZD6, RPS27L, ARHGAP29, GOLGA8H, CXCL8, ID4, IFI44L, ACP5, MYBL1, PICALM, TLR4, GABRP, PLAT, FYB1, KRT19, PRAME, TLR1,
KRT14, GTF3A, GPX2, TFPI2, CHD1L, PLP2, EPCAM, MYO5C, RBP1, SREBF1, CCN2, STK26, RND3, SOX9, EPN2, CSRP1, UBE2A, CLIC5, CCL20, BTG3, AKAP13, TMEM47, DDX10, TRAPPC3, TRIB2,
PECR, DLK1, SHB, SLC24A3, CKB, GPC3, DHRS7, IGFBP1, FZD5, DBI, TRPV2, H1-2, SERPINB13, BEX1, ABCA5, IFI44, ELOVL2, MBNL2, CH25H, OBSL1, MGLL, PIH1D1, PTGDS, COMP, FADS1,
POU5F1P4, KRT15, CCNG2, CPB1, SH2B3, ACAN, IVNS1ABP, ANPEP, ACTG2, PRDX4, PSMG2, NR2F2, CXCL1, MPO, ZMYM2, SMC1A, CORO2B, COL14A1, RCN3, CYP3A5, KAZN, PDCD4, HCP5, CYB5R2, TUSC3,
UBQLN2, OXTR, CXCL6, SFRP4, CYTL1, EFNB2, GSTZ1, FRMD4B, RTN1, NFIB, IFI16, PFKM, DDX3Y, CEACAM5, DES, CD99, IRS2, SORBS2, GALNT1, AKR1C1, SOX4, THBS1, ERBB2, TPD52L1, CMAHP,
PKD1P1, CDKN2C, RNH1, FGFR2, MBNL1, EVI2B, TKTL1, CCL18, ACTA2, TESC, ACAT1, COL10A1, MAN1C1, SATB2, SYNCRIP, SESN1, FBXL7, NPIPB3, COL11A1, XAF1, SERPINE2, TBC1D9, CPE, ST6GALNAC5, MICAL2,
MSX1, COCH, GSTP1, EIF2S3, THUMPD1, RBM3, SYNE2, RASGRP1, HOPX, LAPTM4B, NPL, KRT5, ABCC6, TPPP3, CEACAM6, MAP4K4, FBXO21, H4C3, H2BC5, CX3CL1, CPM, MCFD2, APLP2, TSPYL5, DCN,
COL4A5, TXNL1, SLC26A2, NCK1, SET, MFAP4, APOBEC3B, MAT2A, BHMT2, CDC42, NIBAN1, LRRC8D, RGS5, DLD, FEZ1, GNB1, CD24, LGALS3BP, NELL2, WNT5A, HOXB6, RNF128, CHKA, SERPINA5, MAGEB2,
STOM, HBE1, ELP1, KCNJ15, ALOX5, DNAJC6, DCT, TXNDC9, LY96, BTN3A2, ACYP1, ST3GAL5, DKK1, MGP, FGL2, PLPP1, ATG3, PBK, PTGIS, ZNF721, MS4A4A, EDNRA, PLCB4, NOTCH2, EPAS1,
YWHAE, WFDC2, CAV1, SUCLG2, RTP4, KLF4, GADD45B, TRAK1, USP4, TMEM14A, LY75, FBN2, RUNX1T1, EXOSC4, PRKAR2B, GPNMB, HLA-DQA1, SMAD6, DNMT3B, FLI1, NDUFV2, GAS1, PPP2R3C, UCHL1, NTRK2,
CNPY3, TIMM8B, BTN3A3, PSAT1, FERMT1, GABRE, UBR7, SPINK1, NPY1R, PRR7, ST6GAL1, ASRGL1, AHNAK2, TOX3, GATA3, MYH11, VCAN, DHCR24, PLA2G4A, ZKSCAN1, PLK2, ENO1, SAA4, CLTC, AKR1C2,
LAMP3, TRIM2, CCR1, CD200, SLPI, IFI27, GRIA2, CALB1, GNAQ, PLXND1, LTBP2, FGF13, SCRG1, CLU, COL8A2, EDNRB, SLC27A3, RTN2, IGFBP2, TMEM158, DNAJB1, SALL1, ETF1, IER2, MMP9,
PRUNE2, CENPB, VTCN1, CORO1A, TOMM34, AKR1C3, CCNB2, GAL, ATP5F1C, GASK1B, ALDOA, GSTT1, BSCL2, PITPNC1, ESR1, SCGB1A1, LGALS8, PTK2, PTGS1, NDC80, ZFP36L1, IL7R, MEIS1, GFAP, LDLR,
AQP3, ADD3, UPP1, GPC4, AKAP7, PEBP1, QDPR, TXNL4B, CDK2AP2, CDH2, VNN1, DCUN1D4, CRLF1, ACKR3, WFDC1, SSH3, CPNE1, ASS1, CRIP1, RAB31, SFTPD, RGS17, MAP7, PLN, INPP5D,
TMEM106C, LIMS1, HLA-DOB, THBS4, LTBP1, FCGR2B, BST2, UBA1, RAP1GAP2, CTSE, UQCRH, NMU, FAM111A, VAMP8, QPCT, HACD1, S100P, FEZ2, TIAM1, GNAS, RARRES1, DAXX, TOP2A, NID1, ZNF160,
MMP2, C5AR1, PLA2G2A, BAD, C2, PFKP, HOXB2, PLAU, BHMT, AGR2, MARCKSL1, CAV2, PTPN3, HPGD, STXBP2, ALDH3A2, TPD52, MCOLN1, RAPGEF5, PDLIM5, SNX10, EPHA3, ACSL3, RPS6KA5, LOX,
IL1RN, OLFML2B, PDLIM4, LY6E, ARMCX6, SLC4A4, CD2, HMGCS2, PPP3CA, GIMAP4, SLC43A3, JAG1, RGS4, MARCHF6, C4BPA, CYP4B1, HOXB7, NPR3, EIF1AX, EXT1, DNAJB6, LEF1, UPK1B, FCGBP, DUSP2,
SULF1, PCOLCE2, GDI2, LGALS3, MTDH, MSMB, UBE3C, PBX1, CPVL, MN1, BEX3, CASP10, ID1, CYB5A, GALNT7, PDCD2, BTBD3, NETO2, CTSS, SYBU, TNFSF10, TMSB15A, IGF2BP3, MX1
